Organism: Mus musculus
Source: BioGRID ORCS
Library: GECKO v2 (mouse) (CRISPRn, knockout, Cas9)
Format: Pool, positive selection
Genes scored: 22619
Analysis: MaGeCK
Hit criterion: Score.3 (FDR) < 0.25
Study: Fomicheva M (2020), PMID 33185187

Hits (6):
- Nf2 (neurofibromin 2): MaGeCK Score 3.3e-12
- Rock2 (Rho-associated coiled-coil containing protein kinase 2): MaGeCK Score 5.14e-09
- Ube2m (ubiquitin-conjugating enzyme E2M): MaGeCK Score 7.72e-08
- Traf3 (TNF receptor-associated factor 3): MaGeCK Score 3.8e-06
- Serpina3a (serine (or cysteine) peptidase inhibitor, clade A, member 3A): MaGeCK Score 1.33e-05
- Klhl29 (kelch-like 29): MaGeCK Score 1.48e-05

Screen: Positive regulators of density-dependent cell cycle arrest in EpH4
Authors screened for genes whose KO resulted in proliferation despite high cell density, suggesting the gene normally contributes to density-dependent cell cycle arrest
Cells: EpH4 (breast epithelium)
Setup: Timecourse, 42 Days
Phenotype: cell cycle progression
